# LJP005 HCC515 24H-buparlisib-0.37

Organism: Homo sapiens
Source: Enrichr library LINCS L1000 Chem Pert
Set type: genes differentially expressed after treatment with a drug or compound
Resource: https://clue.io/

Up-regulated or higher (37):
SFTPC MINDY1 FOLR1 CD24 TFAP2C CHN1 TNFSF10 GAS6 SFTPB ABCC5 SHROOM2 ZSCAN18 LAMP1 H2BC5 WDTC1 H1-2 CAPG KLF6 FZD7 ECHDC3 NAV2 POLD4 USP6NL TACSTD2 CD55
CA12 COLEC12 ADRB2 CXCR4 HMG20B DDAH2 SLC39A8 EZR PRODH ZNF91 MLPH IMPA2

Down-regulated or lower (43):
- ASPH (aspartate beta-hydroxylase)
- ASS1 (argininosuccinate synthase 1)
- ATP1B1 (ATPase Na+/K+ transporting subunit beta 1)
- BCAT1 (branched chain amino acid transaminase 1)
- BHLHE41 (basic helix-loop-helix family member e41)
- CCL19 (C-C motif chemokine ligand 19)
- COL1A1 (collagen type I alpha 1 chain)
- CXCL12 (C-X-C motif chemokine ligand 12)
- CXCL13 (C-X-C motif chemokine ligand 13)
- CXCL8 (C-X-C motif chemokine ligand 8)
- EAPP (E2F associated phosphoprotein)
- EIF5A (eukaryotic translation initiation factor 5A)
- FKBP14 (FKBP prolyl isomerase 14)
- G0S2 (G0/G1 switch 2)
- GAS1 (growth arrest specific 1)
- H4C3 (H4 clustered histone 3)
- IGFBP3 (insulin like growth factor binding protein 3)
- ITM2A (integral membrane protein 2A)
- JAG1 (jagged canonical Notch ligand 1)
- KRT17 (keratin 17)
- KRT18 (keratin 18)
- LOC100505650
- LOX (lysyl oxidase)
- LYZ (lysozyme)
- MICAL2 (microtubule associated monooxygenase, calponin and LIM domain containing 2)
- NTRK2 (neurotrophic receptor tyrosine kinase 2)
- PEG3 (paternally expressed 3)
- PLOD2 (procollagen-lysine,2-oxoglutarate 5-dioxygenase 2)
- PSMG1 (proteasome assembly chaperone 1)
- S100A2 (S100 calcium binding protein A2)
- S100P (S100 calcium binding protein P)
- SCD (stearoyl-CoA desaturase)
- SEC23A (SEC23 homolog A, COPII component)
- SPARC (secreted protein acidic and cysteine rich)
- TF (transferrin)
- TGFBI (transforming growth factor beta induced)
- THBS2 (thrombospondin 2)
- TM4SF1 (transmembrane 4 L six family member 1)
- TMEM47 (transmembrane protein 47)
- TNFAIP6 (TNF alpha induced protein 6)
- TOB1 (transducer of ERBB2, 1)
- WSB2 (WD repeat and SOCS box containing 2)
- WT1 (WT1 transcription factor)
